Gene list: Crizotinib (hydrochloride)_SW48
Species: Homo sapiens
Database: Harmonizome dataset Tahoe Therapeutics Tahoe 100M Perturbation Atlas
Description: Crizotinib (hydrochloride) perturbation in SW48 cell line (Tahoe Therapeutics)
Set type: drug perturbation
Association: gene-drug perturbation associations by differential expression of gene following drug perturbation
Measurement: gene expression by RNA-seq

Increased expression (100):
HSPA5, PTMA, HSP90AB1, HSPA8, LAMB3, HNRNPA1, HILPDA, ANXA1, RPS4X, CDPF1, NPM1, LDHA, PPP2R2A, EEF2, PABPC1, CANX, MYH9, DDIT4, DSPP, RPS3, KDM3A, RPL13A, FLNA, RPL4, MYO5B,
RSL1D1, DIAPH1, KLF5, FAT1, KRT18, RPL3, GARS1, GFPT1, EIF4B, EEF1G, DDX3X, YME1L1, RPL14, RPL7, LMO7, EZR, APP, RAD23B, DSCAM, RPS12, ITPRID2, SF3B2, CALR, TAF1D, TM9SF3,
MIDEAS, RAB6A, NUP58, EIF3E, MARS1, DYRK1A, ANXA11, HIVEP2, WAC, ACBD3, LAMC2, DYNC1H1, CSDE1, EIF3D, HSPA9, IER3, BTAF1, PRRC2C, EIF3A, ZC3H11A, SPTAN1, PDE4B, RSRC2, PPP1R15A, EIF4G1,
CTBP2, HNRNPA2B1, PPP4R3A, KDM5C, KDM6A, MAP4K5, ANKRD11, HNRNPR, NARS1, USP3, COPA, HNRNPU, ST14, BIRC3, TES, TPT1, RANBP9, EEF1A1, HDLBP, CASC3, EREG, GNPDA1, ACIN1, MXI1, CARS1

Decreased expression (100):
CD36 HMGA2 IMMP2L EGR1 ACTG1 HSP90AA1 PHLDA1 RAD51B FHIT GAPDH CCSER1 CENPF EGFR NAALADL2 GPHN ITGA2 GPRC5A FERMT1 OXR1 RPL35A PHF14 LOC102724023 RBM25 ATXN1 FLOT1
CD55 RPS19 ZFP36L1 SNX9 EHBP1 VTI1A CUX1 PATJ ANK3 RPLP1 MBNL1 VMP1 EXOC4 POTEF SYNE2 DCBLD2 S100A10 RPS15 NDRG1 RPLP2 TBC1D5 HPGD FRAS1 BMP4 RPS8
MTHFD1L PPFIBP1 ITFG1 EIF4G3 CBX3 ANKIB1 BPTF SMC4 CENPE RALGAPA1 TOP2A RPS29 SMYD3 SERPINB1 RALGPS2 PRELID2 FOSL1 RPL32 BCAS3 GCLC RPL5 RERE HMGA1 ITPKC ITGA6
FAM3C RPS21 PPP1R9A PDE4D PTPRG DOCK5 PARD3B RPS23 RPL37A SKAP1 DIAPH3 NSRP1 MAN1A1 ZSWIM6 ZBTB20 RPL31 ATP5F1B ITGB1 CMSS1 SLC38A2 MTAP SAMD5 ENO2 NUCKS1 ACBD6
